BRD-K22193694_-666_MCF7_24.0_h_10.0_um
Homo sapiens, Harmonizome dataset LINCS L1000 CMAP Signatures of Differentially Expressed Genes for Small Molecules

Set type: small molecule perturbation
Association: gene-small molecule associations by differential expression of gene following small molecule perturbation
Measurement: gene expression by L1000 assay

Increased expression (9):
- APOC1 (apolipoprotein C1)
- BCL11A (BCL11 transcription factor A)
- CPB1 (carboxypeptidase B1)
- JAG1 (jagged canonical Notch ligand 1)
- SCGB1D2 (secretoglobin family 1D member 2)
- SCGB2A1 (secretoglobin family 2A member 1)
- TCEAL9 (transcription elongation factor A like 9)
- TIMP3 (TIMP metallopeptidase inhibitor 3)
- TXNDC9 (thioredoxin domain containing 9)

Decreased expression (12):
- CEACAM6 (CEA cell adhesion molecule 6)
- PLBD1 (phospholipase B domain containing 1)
- EFNB2 (ephrin B2)
- AGR2 (anterior gradient 2, protein disulphide isomerase family member)
- LTBP3 (latent transforming growth factor beta binding protein 3)
- ANK3 (ankyrin 3)
- FOLR1 (folate receptor alpha)
- PLK2 (polo like kinase 2)
- SRRM2 (serine/arginine repetitive matrix 2)
- CD69 (CD69 molecule)
- OLFM4 (olfactomedin 4)
- HSPB8 (heat shock protein family B (small) member 8)
